Gene list: WDHD1
Species: Homo sapiens
Database: Harmonizome dataset LINCS L1000 CMAP CRISPR Knockout Consensus Signatures
Description: WD repeat and HMG-box DNA binding protein 1. The protein encoded by this gene contains multiple N-terminal WD40 domains and a C-terminal high mobility group (HMG) box. WD40 domains are found in a variety of eukaryotic proteins and may function as adaptor/regulatory modules in signal transduction, pre-mRNA processing and cytoskeleton assembly. HMG boxes are found in many eukaryotic proteins involved in chromatin assembly, transcription and replication. Alternative splicing results in two transcript variants encoding different isoforms. [provided by RefSeq, Jul 2008] (NCBI Entrez Gene Database, 11169)
Link: https://ncbi.nlm.nih.gov/gene/11169
Set type: gene perturbation
Association: gene-gene associations by differential expression of gene A following perturbation of gene B
Measurement: gene expression by L1000 assay

Increased expression (250):
RPS4Y1 EIF1AY CXCL12 KDM5D ZDHHC6 NFATC3 ARID4A PUF60 GLOD4 HBB ACAT2 POLE2 MAP7 CXCL14 BIRC5 DCXR HOPX TMEM38B IMPA2 LTF PLN ESRP1 OIP5 RPA3 DLGAP5
NEBL DACH1 MYB PRUNE2 FABP7 CHEK2 DHCR24 CCNA2 CDC20 NEK2 NPTX2 ABHD10 ENPP4 PDZRN3 RPS5 FXYD6 SPC25 SPON1 C7 GINS2 TYRP1 CCNB2 AGTR1 RNASE1 HPGD
DDX3Y PDLIM3 SCGB1D2 LGR5 STEAP1 MAD2L1 ASF1B TMEM47 LACTB2 MYCL FGFR3 VCAM1 PSAT1 GSTA4 SUMO3 LSM2 OLFM4 CDT1 LGALS1 ITGAE PRIM1 TMSB15A TSPAN7 TCF21 GINS1
IDH2 SKIC8 SLC15A2 HADHA LPAR1 GCA GLO1 DCN NEIL3 ELANE CETN2 ELOVL6 COL4A3 DLK1 LRIG1 ADH1B CLIC5 PLA2G2A CPB1 ALDH6A1 DSCC1 AURKB UNG RAD51AP1 CEP15
QDPR TSPYL5 CDCA4 KIF15 PLP1 WWTR1 PRPF4 SRGN SLC4A4 DPYSL3 PLGRKT RPS6KA2 DNMT3A PPP3CB PSIP1 KIF20A RHOT1 LGALS13 PRKACB CTNNAL1 LCN2 RNASEH2A CDC42EP3 CD200 SLC2A4RG
SRPX CADPS2 DCK RAD51 SPARCL1 SLC1A1 TMEM14B PAK1 SCNN1A PCSK1 GPM6B BCL11A FHL1 AKR7A2 PIMREG SIVA1 DNASE1L3 MLF1 ECI2 SORL1 SLC47A1 MAPK13 SEPHS1 MYBL2 TXNDC9
PSPH PDZK1 FCER1A CNOT8 CPVL MIPEP RANBP1 PDGFRA CLCA1 DES ACTL6A MCM6 ARL3 ABCA8 HBS1L NSL1 RLIG1 POLE3 ID4 EMX2 NR2F1 ASRGL1 MB FBXO5 HAUS4
PRR5L VBP1 RAD54B LBR HPF1 ITGB3BP GAS1 PLK1 UNC13B FAR2 LAMP5 STOML2 GIPC2 SOSTDC1 PSRC1 FRZB CRYL1 HMGB2 ADI1 MTERF3 CDC45 CDC7 STMN1 S100A9 FOXM1
AKAP7 PAK1IP1 UBE2N RPS6KC1 NQO2 HAT1 COMMD8 PSME1 TBL1XR1 YEATS4 USP1 REG1B MFAP2 CHRDL1 ATP5F1C NCAPD3 LYVE1 B3GNT1 PRKDC HMMR ST6GALNAC5 TRMT5 DEPTOR PACSIN3 CCNF
TEX30 SETMAR DPYSL2 CYBRD1 RARRES1 RPA2 GREB1 MOXD1 SKP1 FANCG SDHAF3 GEMIN2 CMC2 SLC27A2 OLFML3 ADD3 ZDHHC13 FAM171A1 CRIP2 NAT1 PPP2R3C ASF1A MLH1 FBLN5 PRDX3

Decreased expression (248):
XIC, NEAT1, HMOX1, AIM2, IFI27, CXCL13, HSPA1A, TNFRSF10B, FN1, ISG15, CD55, POU2AF1, ADM, PLK2, CXCL10, TFPI2, GBP2, SOX4, CDKN1A, MVP, SYNGR3, KRT7, AMIGO2, PTK2, MMP9,
IGF2R, SGK1, KYNU, TNFRSF12A, TM9SF3, MIR22HG, KRT17, TGFA, MAGEA3, PEG10, LOXL2, SULT1C2, ZMAT3, POLG2, CTSB, CHST2, HSPH1, TAP1, NBPF10, MET, IFI44L, GOLGA8A, DNAJB2, BTG1, LAMB3,
H2BC5, IER5, GPRC5A, NFKBIA, HSPB8, SIK1, BRD2, BIK, FTH1, EGR1, TRIM22, CXCL8, TNFAIP3, BST2, BASP1, ID1, FHL2, ATP9A, MX1, EFNA1, SSX1, OFD1, IGF2BP3, H2AC6, CXCL9,
IFIT3, SIRT3, GADD45A, KDM6A, OLFML2A, MAFB, NPC1, SPATA20, MAGEA12, INHBB, PSAP, EIF5B, CST1, OSBPL10, SOX9, CUX1, PLXNA1, CTSL, GEM, TYMP, RGS16, ATF3, DUSP5, STEAP3, BRD4,
JUNB, L1CAM, ITGA3, CTTN, DDX3X, HSPA6, RAP2B, AKR1C2, CTSA, RBM34, LBH, SQSTM1, TSC22D2, MYC, CEBPB, AKAP8L, ZRSR2, BCL3, IRF7, DUSP4, TIMP1, TNFSF10, DKK1, FOSB, H2BC12,
HBEGF, DNAJC2, OAS1, ORM1, TIPARP, AREG, PXDC1, COL15A1, PKD1P1, COL4A2, MAP4K4, FOXO1, PRNP, PDGFC, IFI6, MAGEA1, RGS13, RAB9A, MXRA5, ARID4B, USP9X, RRBP1, PSCA, PARP12, VNN1,
PMAIP1, TSC22D1, S100A10, SOD2, CHD4, GLRX, ZNF83, PMEPA1, KLHL24, SAMD4A, SLC35F2, SIDT2, TRIB1, PLAUR, NPIPA1, EHD3, JMJD1C, LAMB1, DOCK9, PHLDA2, PRRC2C, ZKSCAN1, HSD17B2, MAPK8IP3, ISG20,
ZNF91, SLC2A1, GALNT2, BAG3, GABRE, RGCC, APOL2, SPINK1, IGSF3, ELL2, FGA, NEU1, GPNMB, TMEM131L, PLXNB2, MYOF, NOTCH2NLA, KRT14, GSDME, HECA, STC1, CYP1A1, BTG2, RHBDF1, PTHLH,
GADD45B, ELF1, TGFBI, PIP, MARCHF6, DROSHA, AP3D1, AGRN, GNA11, USP47, PLOD3, CD163, GM2A, DST, IRS2, PPP1R15A, CSAD, FAM13A, SUSD6, TBC1D8, HERC6, KMT5B, SAMD9, CDIPT, SLC9A1,
ANGPT2, CLEC2B, LIMS1, RELB, STC2, VCL, BCL6, ID3, CCNL2, KRT18, ASAP2, TIMM13, IL7R, CA12, RIN2, NDRG1, POLR2D, GPR87, ESF1, LAMC2, KLF7, SCD5, LGALS3BP
